# AB-85-YK41_10uM

Organism: Homo sapiens
Source: Harmonizome dataset NIBR DRUG-seq U2OS MoA Box Gene Expression Profiles
Set type: drug perturbation
Association: gene-drug perturbation associations by differential expression of gene following drug perturbation
Measurement: gene expression by RNA-seq

Dose=10uM, Racecadotril, Neprilysin (Enkephalinase, Neutral Endopeptidase, NEP) Inhibitors targeting MME (Novartis, 107751)

Increased expression (2):
- LPAR6 (lysophosphatidic acid receptor 6)
- SNRPD2 (small nuclear ribonucleoprotein D2 polypeptide)

Link: https://pubchem.ncbi.nlm.nih.gov/compound/107751
